Organism: Homo sapiens
Source: Harmonizome dataset Carcinogenome Chemical Perturbation Carcinogenicity Signatures
Set type: small molecule perturbation
Association: gene-small molecule perturbation associations by differential expression of gene following small molecule perturbation
Measurement: gene expression by L1000 assay

Increased expression (50):
- AGR2 (anterior gradient 2, protein disulphide isomerase family member)
- E2F2 (E2F transcription factor 2)
- PPARG (peroxisome proliferator activated receptor gamma)
- IGF2BP2 (insulin like growth factor 2 mRNA binding protein 2)
- CNRIP1 (cannabinoid receptor interacting protein 1)
- RBKS (ribokinase)
- TBX2 (T-box transcription factor 2)
- CLNS1A (chloride nucleotide-sensitive channel 1A)
- HMGA2 (high mobility group AT-hook 2)
- STXBP1 (syntaxin binding protein 1)
- ACAA1 (acetyl-CoA acyltransferase 1)
- MSRA (methionine sulfoxide reductase A)
- MYC (MYC proto-oncogene, bHLH transcription factor)
- NARS2 (asparaginyl-tRNA synthetase 2, mitochondrial)
- FIS1 (fission, mitochondrial 1)
- FHL2 (four and a half LIM domains 2)
- TIAM1 (TIAM Rac1 associated GEF 1)
- NENF (neudesin neurotrophic factor)
- AAMDC (adipogenesis associated Mth938 domain containing)
- P3H3 (prolyl 3-hydroxylase 3)
- PKN1 (protein kinase N1)
- TSPAN4 (tetraspanin 4)
- TBCA (tubulin folding cofactor A)
- VPREB1 (V-set pre-B cell surrogate light chain 1)
- STN1 (STN1 subunit of CST complex)
- AKR7A2 (aldo-keto reductase family 7 member A2)
- GAA (alpha glucosidase)
- COPZ1 (coat protein complex I subunit zeta 1)
- CHMP4B (charged multivesicular body protein 4B)
- GAB2 (GRB2 associated binding protein 2)
- PYGL (glycogen phosphorylase L)
- DUSP4 (dual specificity phosphatase 4)
- TPD52L2 (TPD52 like 2)
- TRIP6 (thyroid hormone receptor interactor 6)
- LOC107986346 (mitochondrial import receptor subunit TOM7 homolog)
- DHRS4 (dehydrogenase/reductase 4)
- DCBLD2 (discoidin, CUB and LCCL domain containing 2)
- PRAF2 (PRA1 domain family member 2)
- FBXL4 (F-box and leucine rich repeat protein 4)
- LAMC1 (laminin subunit gamma 1)
- ALG8 (ALG8 alpha-1,3-glucosyltransferase)
- GLOD4 (glyoxalase domain containing 4)
- TIMM17B (translocase of inner mitochondrial membrane 17B)
- ADD3 (adducin 3)
- SQOR (sulfide quinone oxidoreductase)
- CHIC2 (cysteine rich hydrophobic domain 2)
- TMEM50A (transmembrane protein 50A)
- LEPROTL1 (leptin receptor overlapping transcript like 1)
- PLEK2 (pleckstrin 2)
- CRTAP (cartilage associated protein)

Decreased expression (49):
- CCNB2 (cyclin B2)
- LAP3 (leucine aminopeptidase 3)
- CAB39 (calcium binding protein 39)
- KIF20A (kinesin family member 20A)
- TXNDC9 (thioredoxin domain containing 9)
- HMG20B (high mobility group 20B)
- MT2A (metallothionein 2A)
- ANKRD10 (ankyrin repeat domain 10)
- G3BP1 (G3BP stress granule assembly factor 1)
- PRR15L (proline rich 15 like)
- GDF15 (growth differentiation factor 15)
- BID (BH3 interacting domain death agonist)
- HS2ST1 (heparan sulfate 2-O-sulfotransferase 1)
- ARID4B (AT-rich interaction domain 4B)
- INSIG1 (insulin induced gene 1)
- ZCCHC10 (zinc finger CCHC-type containing 10)
- CCT5 (chaperonin containing TCP1 subunit 5)
- CDPF1 (cysteine rich DPF motif domain containing 1)
- MT1X (metallothionein 1X)
- PEX13 (peroxisomal biogenesis factor 13)
- MAIP1 (matrix AAA peptidase interacting protein 1)
- PSMD5 (proteasome 26S subunit, non-ATPase 5)
- SULT1E1 (sulfotransferase family 1E member 1)
- SLC35A1 (solute carrier family 35 member A1)
- TLK2 (tousled like kinase 2)
- LMAN2L (lectin, mannose binding 2 like)
- FAM13B (family with sequence similarity 13 member B)
- KIF3B (kinesin family member 3B)
- HSPB1 (heat shock protein family B (small) member 1)
- ACOX3 (acyl-CoA oxidase 3, pristanoyl)
- SLC1A3 (solute carrier family 1 member 3)
- UEVLD (UEV and lactate/malate dehyrogenase domains)
- MRPL35 (mitochondrial ribosomal protein L35)
- MAPKAPK3 (MAPK activated protein kinase 3)
- PFN1 (profilin 1)
- TSC22D3 (TSC22 domain family member 3)
- TRPS1 (transcriptional repressor GATA binding 1)
- RNASE2 (ribonuclease A family member 2)
- TRIM37 (tripartite motif containing 37)
- PRKACB (protein kinase cAMP-activated catalytic subunit beta)
- NDUFS1 (NADH:ubiquinone oxidoreductase core subunit S1)
- PLEKHF2 (pleckstrin homology and FYVE domain containing 2)
- ZSCAN16 (zinc finger and SCAN domain containing 16)
- TMEM127 (transmembrane protein 127)
- PIK3R3 (phosphoinositide-3-kinase regulatory subunit 3)
- TRIM26 (tripartite motif containing 26)
- BARD1 (BRCA1 associated RING domain 1)
- ITGAE (integrin subunit alpha E)
- OSBPL11 (oxysterol binding protein like 11)

Gene list: CRCGN017_MCF10A.WT.HP_24H:G17
sirolimus 3.33 um perturbation at 24 h in MCF10A.WT.HP (Carcinogenome)
